Gene list: BRD-K85606544_neratinib_MCF10A_3_h_0.04_um
Species: Homo sapiens
Database: Harmonizome dataset LINCS L1000 CMAP Signatures of Differentially Expressed Genes for Small Molecules
Set type: small molecule perturbation
Association: gene-small molecule associations by differential expression of gene following small molecule perturbation
Measurement: gene expression by L1000 assay

Increased expression (53):
STAR, AKR1B10, PAPSS2, STOM, ALDH2, AKR1C3, CITED2, GHR, E2F2, GNAI1, AKR1C2, ALDH3A2, S100A10, EDNRB, SLC1A1, NR3C1, LY6D, TNNC1, IFT57, DUSP1, ID2, CSGALNACT1, EMP2, ADIRF, IMPA2,
CLIC3, HERC6, CRYAB, NUPR1, GPX3, 1060P11.3, P3H2, NEAT1, TCN1, ANXA4, HMGB2, SDC2, BTG1, KCNJ16, HSPB8, ACSL1, KLF2, AKR1C1, AKR1B1, SESN1, RBPMS, RGS2, IKBKE, VAV3, DSC3,
ALDH1A1, TSC22D3, HMOX1

Decreased expression (51):
- SPINK2 (serine peptidase inhibitor Kazal type 2)
- EGR1 (early growth response 1)
- MYC (MYC proto-oncogene, bHLH transcription factor)
- EGR2 (early growth response 2)
- MICAL2 (microtubule associated monooxygenase, calponin and LIM domain containing 2)
- MT1E (metallothionein 1E)
- NT5E (5'-nucleotidase ecto)
- PHLDA2 (pleckstrin homology like domain family A member 2)
- IER3 (immediate early response 3)
- TMEM158 (transmembrane protein 158)
- ACTN1 (actinin alpha 1)
- CD9 (CD9 molecule)
- MAFF (MAF bZIP transcription factor F)
- ETV5 (ETS variant transcription factor 5)
- CDCP1 (CUB domain containing protein 1)
- EIF5A (eukaryotic translation initiation factor 5A)
- THBS1 (thrombospondin 1)
- CAMK2N1 (calcium/calmodulin dependent protein kinase II inhibitor 1)
- ETS1 (ETS proto-oncogene 1, transcription factor)
- HES1 (hes family bHLH transcription factor 1)
- ANPEP (alanyl aminopeptidase, membrane)
- PDGFA (platelet derived growth factor subunit A)
- DUSP6 (dual specificity phosphatase 6)
- PHLDA1 (pleckstrin homology like domain family A member 1)
- LGALS3BP (galectin 3 binding protein)
- F3 (coagulation factor III, tissue factor)
- HBEGF (heparin binding EGF like growth factor)
- SPRY2 (sprouty RTK signaling antagonist 2)
- LIF (LIF interleukin 6 family cytokine)
- SOX9 (SRY-box transcription factor 9)
- TFPI2 (tissue factor pathway inhibitor 2)
- GBP1 (guanylate binding protein 1)
- ELK3 (ETS transcription factor ELK3)
- BHLHE40 (basic helix-loop-helix family member e40)
- DUSP4 (dual specificity phosphatase 4)
- IER2 (immediate early response 2)
- IGF2BP3 (insulin like growth factor 2 mRNA binding protein 3)
- HMGA2 (high mobility group AT-hook 2)
- NIBAN1 (niban apoptosis regulator 1)
- RGS10 (regulator of G protein signaling 10)
- TPD52L2 (TPD52 like 2)
- FHL2 (four and a half LIM domains 2)
- FOSL1 (FOS like 1, AP-1 transcription factor subunit)
- PLAU (plasminogen activator, urokinase)
- MSX1 (msh homeobox 1)
- GUCY1A1 (guanylate cyclase 1 soluble subunit alpha 1)
- GRIA2 (glutamate ionotropic receptor AMPA type subunit 2)
- SPRY4 (sprouty RTK signaling antagonist 4)
- CCND2 (cyclin D2)
- EXOSC4 (exosome component 4)
- TRIB3 (tribbles pseudokinase 3)
